Gene list: scopolamine N-oxide-2099
Species: Homo sapiens
Database: Harmonizome dataset CMAP Signatures of Differentially Expressed Genes for Small Molecules
Set type: small molecule perturbation
Association: gene-small molecule associations by differential expression of gene following small molecule perturbation
Measurement: gene expression by microarray

Increased expression (97):
- FBXO21 (F-box protein 21)
- CCDC88A (coiled-coil and HOOK domain protein 88A)
- RAB31 (RAB31, member RAS oncogene family)
- ZC2HC1C (zinc finger C2HC-type containing 1C)
- RAD51B (RAD51 paralog B)
- TBC1D2B (TBC1 domain family member 2B)
- NOL12 (nucleolar protein 12)
- ABCA7 (ATP binding cassette subfamily A member 7)
- AKAP17A (A-kinase anchoring protein 17A)
- ACOX3 (acyl-CoA oxidase 3, pristanoyl)
- PLAAT4 (phospholipase A and acyltransferase 4)
- TAF9B (TATA-box binding protein associated factor 9b)
- TRIM25 (tripartite motif containing 25)
- REST (RE1 silencing transcription factor)
- LRRC40 (leucine rich repeat containing 40)
- TAB1 (TGF-beta activated kinase 1 (MAP3K7) binding protein 1)
- MMP16 (matrix metallopeptidase 16)
- YTHDC2 (YTH N6-methyladenosine RNA binding protein C2)
- CEACAM1 (CEA cell adhesion molecule 1)
- ROR1 (ROR family WNT receptor 1)
- PDLIM3 (PDZ and LIM domain 3)
- CLN6 (CLN6 transmembrane ER protein)
- MTSS2 (MTSS I-BAR domain containing 2)
- NOVA2 (NOVA alternative splicing regulator 2)
- SPTB (spectrin beta, erythrocytic)
- EVA1B (eva-1 homolog B)
- POLL (DNA polymerase lambda)
- RFPL1 (ret finger protein like 1)
- RBL2 (RB transcriptional corepressor like 2)
- ZNF37BP (zinc finger protein 37B, pseudogene)
- LRRC8B (leucine rich repeat containing 8 VRAC subunit B)
- CEP290 (centrosomal protein 290)
- SLC48A1 (solute carrier family 48 member 1)
- SLITRK5 (SLIT and NTRK like family member 5)
- INPP5B (inositol polyphosphate-5-phosphatase B)
- ZBTB43 (zinc finger and BTB domain containing 43)
- NEK3 (NIMA related kinase 3)
- NOP16 (NOP16 nucleolar protein)
- PIP4K2B (phosphatidylinositol-5-phosphate 4-kinase type 2 beta)
- CCZ1B (CCZ1B vacuolar protein trafficking and biogenesis associated)
- SLC16A4 (solute carrier family 16 member 4)
- RRN3P1 (RRN3 pseudogene 1)
- FASTKD2 (FASTK mitochondrial RNA regulator 2)
- SPINK1 (serine peptidase inhibitor Kazal type 1)
- FARP2 (FERM, ARH/RhoGEF and pleckstrin domain protein 2)
- DHRS9 (dehydrogenase/reductase 9)
- NR2F2 (nuclear receptor subfamily 2 group F member 2)
- ESRRA (estrogen related receptor alpha)
- MAPRE3 (microtubule associated protein RP/EB family member 3)
- ASAP3 (ArfGAP with SH3 domain, ankyrin repeat and PH domain 3)
- ZNF816 (zinc finger protein 816)
- TBX19 (T-box transcription factor 19)
- HAAO (3-hydroxyanthranilate 3,4-dioxygenase)
- METTL5 (methyltransferase 5, N6-adenosine)
- HOXA11 (homeobox A11)
- PHEX (phosphate regulating endopeptidase X-linked)
- TAFAZZIN (tafazzin, phospholipid-lysophospholipid transacylase)
- S100A3 (S100 calcium binding protein A3)
- NF1 (neurofibromin 1)
- IFT140 (intraflagellar transport 140)
- HCRTR1 (hypocretin receptor 1)
- IL1RN (interleukin 1 receptor antagonist)
- RGS10 (regulator of G protein signaling 10)
- HOOK1 (hook microtubule tethering protein 1)
- CFAP45 (cilia and flagella associated protein 45)
- CD22 (CD22 molecule)
- SPTLC2 (serine palmitoyltransferase long chain base subunit 2)
- SLC68A1 (solute carrier family 68 member 1)
- FUT6 (fucosyltransferase 6)
- SEMA4D (semaphorin 4D)
- REN (renin)
- TLK1 (tousled like kinase 1)
- DEPDC5 (DEP domain containing 5, GATOR1 subcomplex subunit)
- FNBP1 (formin binding protein 1)
- AGTR1 (angiotensin II receptor type 1)
- CBLIF (cobalamin binding intrinsic factor)
- KRIT1 (KRIT1 ankyrin repeat containing)
- SLC24A1 (solute carrier family 24 member 1)
- RREB1 (ras responsive element binding protein 1)
- WSB1 (WD repeat and SOCS box containing 1)
- PALM (paralemmin)
- CPT1A (carnitine palmitoyltransferase 1A)
- MIIP (migration and invasion inhibitory protein)
- ERMAP (erythroblast membrane associated protein (Scianna blood group))
- TMEM63A (transmembrane protein 63A)
- PRPH (peripherin)
- RRAD (RRAD, Ras related glycolysis inhibitor and calcium channel regulator)
- GAL3ST4 (galactose-3-O-sulfotransferase 4)
- SUSD4 (sushi domain containing 4)
- KCTD17 (potassium channel tetramerization domain containing 17)
- VDAC3 (voltage dependent anion channel 3)
- ALPK1 (alpha kinase 1)
- FZR1 (fizzy and cell division cycle 20 related 1)
- ZFP30 (ZFP30 zinc finger protein)
- SCARB1 (scavenger receptor class B member 1)
- TLE3 (TLE family member 3, transcriptional corepressor)
- MLLT10 (MLLT10 histone lysine methyltransferase DOT1L cofactor)

Decreased expression (100):
PPBP, TMEM183A, RNF31, PLEKHA6, SLC20A2, SLC30A1, HP1BP3, RIN1, FBXL7, PAK6, SH3BGR, KDM4D, ZNF862, BNC1, DDX54, PTGFR, PLD3, SLC8B1, ALS2CL, IFNAR1, CNNM4, CORO1A, CRYBB2P1, SLC2A10, PEX6,
KIAA0894, STAC, CFD, TXLNG, VWA1, TNNI3, ZNF426, PALS2, NXPE3, DMTF1, PLAC8, MX1, ALDH2, IFT81, SHROOM2, TOR4A, SLC26A6, IRF2, FBXO46, ZMYM1, WNT10B, GNB1L, CEP131, C1orf105, ZNF701,
ETAA1, KIAA1549L, BMERB1, PIM2, USP5, DDX60, PEX26, CILK1, PCSK7, NPFFR1, GCA, DYNC2H1, SKA1, EDN1, CTSD, NPM3, THBS3, SERPINB2, KBTBD4, NSD1, ITPKB, SCAMP4, ARHGEF16, ZC3H12A, USB1,
PPIP5K1, DNAJC13, FZD3, PITPNM1, GRPR, MTERF1, AAAS, NBEAL2, VPS35L, IL17RB, ARL14, ACYP1, KCNMB3, PAN2, CUL9, CHAC1, TBL1XR1, MCMBP, TUBA3C, NR3C2, BAK1, ABTB2, IGFLR1, CDK9, RNF25
